Set: CRCGN013_HEPG2_24H:C10
Species: Homo sapiens
Database: Harmonizome dataset Carcinogenome Chemical Perturbation Carcinogenicity Signatures
Description: paracetamol 5.15 um perturbation at 24 h in HEPG2 (Carcinogenome)
Set type: small molecule perturbation
Association: gene-small molecule perturbation associations by differential expression of gene following small molecule perturbation
Measurement: gene expression by L1000 assay

Increased expression (21):
NOTCH1 NOSIP CARMIL1 CBR3 UBQLN2 NR3C1 KCNK1 CYCS HEBP1 PRR15L MOK BACE2 MNAT1 LCN2 MAST2 GPER1 SMARCD2 PROS1 CHMP6 TBP MORC3

Decreased expression (17):
LDHD, ST6GALNAC2, TLCD3A, PCNA, GNAS, DERA, ITGAE, CASP7, DHRS7, PKIG, IARS2, CCNB1, MAP4K4, HMGCS1, HMG20B, FBXL12, NRIP1
